CPC014 ASC 24H-BRD-K83972459-10.0
Homo sapiens, Enrichr library LINCS L1000 Chem Pert

Set type: genes differentially expressed after treatment with a drug or compound
Resource: https://clue.io/

Up-regulated or higher (41):
- ABI2 (abl interactor 2)
- ABI3BP (ABI family member 3 binding protein)
- ABL1 (ABL proto-oncogene 1, non-receptor tyrosine kinase)
- ACVR1B (activin A receptor type 1B)
- ADCYAP1 (adenylate cyclase activating polypeptide 1)
- AKAP13 (A-kinase anchoring protein 13)
- ANK1 (ankyrin 1)
- ANKRD12 (ankyrin repeat domain 12)
- APOC1 (apolipoprotein C1)
- APOF (apolipoprotein F)
- BNC2 (basonuclin zinc finger protein 2)
- BTG4 (BTG anti-proliferation factor 4)
- CASP6 (caspase 6)
- CD84 (CD84 molecule)
- CDC40 (cell division cycle 40)
- CEP104 (centrosomal protein 104)
- COL1A1 (collagen type I alpha 1 chain)
- COPS8 (COP9 signalosome subunit 8)
- CREB1 (cAMP responsive element binding protein 1)
- CTRB2 (chymotrypsinogen B2)
- DHRS12 (dehydrogenase/reductase 12)
- DICER1 (dicer 1, ribonuclease III)
- DTL (denticleless E3 ubiquitin protein ligase adapter)
- EIF4B (eukaryotic translation initiation factor 4B)
- ELF5 (E74 like ETS transcription factor 5)
- HLA-DRA (major histocompatibility complex, class II, DR alpha)
- HSPH1 (heat shock protein family H (Hsp110) member 1)
- ITGB5 (integrin subunit beta 5)
- NOTCH1 (notch receptor 1)
- PNP (purine nucleoside phosphorylase)
- PSMG1 (proteasome assembly chaperone 1)
- PTK2B (protein tyrosine kinase 2 beta)
- RAD50 (RAD50 double strand break repair protein)
- SLC25A16 (solute carrier family 25 member 16)
- SMC1A (structural maintenance of chromosomes 1A)
- SYNGR3 (synaptogyrin 3)
- TAF1A (TATA-box binding protein associated factor, RNA polymerase I subunit A)
- TCERG1 (transcription elongation regulator 1)
- ZKSCAN5 (zinc finger with KRAB and SCAN domains 5)
- ZNF395 (zinc finger protein 395)
- ZNF586 (zinc finger protein 586)

Down-regulated or lower (59):
ADD3 ADK AKT1 AP2S1 APOA1 ARHGAP33 ATF4 BHLHE40 BMAL1 CALHM2 CALM1 CCL5 CCND3 CDC25A CDKN2D CLEC7A CLPP CORO1A CTNNAL1 CYP51A1 DKFZP434A062 EBLN2 EHMT1 EIF5A ERBIN
FEV GOLGA2 HBB IFI44L IFT81 IKBKB IL27RA ITGB3BP KYAT3 OGT PDE4DIP PLSCR2 PLXNA1 PVR RAB11FIP2 RPS6 SIKE1 SLC19A4P SLC38A6 SNX13 SPINK2 SPPL2B TCF21 TIMM17B TOP2A
TOX4 YRDC ZNF10 ZNF783 ZNF787 ZNF79 ZNHIT2 ZNHIT3 ZNHIT6
